Analysis Contextual Fear Conditioning GSE63412 1
Mus musculus, Enrichr library RNAseq Automatic GEO Signatures Mouse

Study: GSE63412
Set type: genes differentially expressed between conditions of a GEO RNA-seq study

Up-regulated or higher (250):
Sap30, Clk1, Fosb, Ly6c2, Qpctl, Jmjd6, Dusp1, Cpt1b, Efna2, Unc119b, Otx2, Zswim3, Bag3, Tstd1, Reep4, Mrm2, Rras2, Egfl8, Arc, D830039M14Rik, Dyrk3, Zkscan14, Dact1, Pnrc1, Irf9,
Msantd1, GM17374, Ier5l, Hlx, Per1, Csrnp1, Khdc3, Gm266, Siah2, Mettl6, Zbtb48, Kcnk5, Frs3, Shkbp1, Chrm4, Dedd2, Prss50, Ism2, Rassf1, Lime1, Gm11839, Dmpk, Krt79, Rps27a-ps2, Ybx3,
Tcim, Tsc22d3, Klf2, Egr4, Mcl1, Slc39a2, Ttc36, Slc25a25, Nradd, 4921524J17Rik, Zfp658, Zfp954, Gadd45g, Clp1, Zfp830, Polr3e, Avil, Cox8b, Ccnd3, Zscan20, Stk40, Pspn, Depp1, Gadd45b, Nab2,
Nrarp, Gm9385, GM20726, Insm1, Kin, Zfp213, Rilp, Junb, Amh, Foxr1, Rab20, Clic6, Cyp51, Dok3, Txnip, Dnajb5, Gfy, Sox8, Top3a, Egr1, Smad7, Fbxl12, Rasd1, Gm12537, Tincr,
Zfp454, Atf3, Dph2, Gimap6, Rasl11b, 3110001I22RIK, Zscan21, Plekhf1, Hsd17b1, Gadd45a, Prss53, Spem1, Tm6sf2, Sertad3, Dnajb1, Map2k3, Slc22a13b, Zfp87, Fos, Ptpn1, Sertad1, Csrnp2, 9430097D07Rik, Il17b, Igflr1,
Egr2, Lyplal1, Ch25h, Cfp, Cd46, Usb1, Gm12854, Nfil3, Upk1a, Gm42420, Scx, Sik1, Il10ra, Bambi, Zfp82, Tmem252, Apol7b, Phf13, Gpn2, Mafk, Plk3, Marchf9, Lat, Ccdc117, Lrriq3,
Lrg1, Tob2, Pim3, Irf2bp2, Dusp5, Zfp58, Recql4, Mtg2, Mepce, Omp, Stac3, Wfikkn1, 6430571L13Rik, Samd14, Degs2, Mrgbp, Zscan2, Tnfrsf25, Btg2, Apba3, Pigu, Gm2830, Irx3, Mknk2, Frat2,
Tiparp, Cdk20, Cbx2, Gm11627, Rilpl2, Tbc1d2, Prr32, Tent5a, Tob1, Aste1, Fdxr, Taf5, Fam78a, Trib1, Ackr3, Zfp35, Dtx2, Med11, Arid5a, Taf7, Klf15, Asic3, Dnd1, Pxdc1, Rcvrn,
Gpt, Spry1, Ciart, Rbm38, Tbx6, Med20, Clk4, Coq10b, Tnfrsf17, Hspb1, Gm12917, Ttr, Misp, Nfkbia, Gm9442, H1f10, Zglp1, Pard6b, Sgk1, Adm, Ier2, Sytl1, Ovca2, Dll4, Gm11841,
Arl4d, Ccn1, Crybb3, Gm21992, Cdkn1a, Gm4335, Snip1, Mex3d, Acrbp, Trp53rka, 4933416E14Rik, Errfi1, Ppp1r3g, Ddit4, Mchr1, Dbp, Zfp282, Dnase1l2, Gpr3, Xntrpc, Gdf9, Mfrp, Nr4a1, Tmt1a, Apold1

Down-regulated or lower (250):
Hells, Stat5a, Gm10654, Gm4459, 9930012K11Rik, Il1a, AI182371, Glb1l, Khdc4, Ibtk, Map3k5, Gm10988, Moap1, Cd274, Pi15, Rhag, Klhdc7b, Clmp, Clcn1, Pcdhb2, Krt12, Plek, Gm9925, Tek, Gm17906,
Uchl4, Map10, D5Ertd579e, Dcaf5, Reck, Zbtb7c, Cx3cr1, Gm15878, Dsel, Gm16254, Fgf23, Syk, Pirt, Gm17907, Xlr4b, Fzd8, Spata46, Ca10, Eda, Jam2, Nfx1, Lrrn4, Ackr4, Btla, Tspyl3,
Pex11g, Zfp39, CR974586.6, Pla2r1, Trim5, Caskin2, Gm14443, Zfp605, Lingo4, AW011738, Gm20878, Fmo2, Nceh1, Cavin4, Fermt1, Abce1, Mageb3, Hsf5, Gm2956, Tmem164, Mstn, Gm9800, Rsad2, Lcmt2, Tfrc,
Gm18290, Gm13301, Sell, Mki67, Chp2, Oprk1, P2ry13, Kif18a, Phka1, Gm10912, Myo1f, Gm10052, Gpr17, Tmem154, Rimbp3, Pcgf5, Gm18190, AA413626, Mr1, Msx2, Rb1, Pcdha7, Pim1, Adamts15, Ccdc18,
Mttp, Aplnr, Eif5, Ccdc66, Tcerg1, Gm20547, Fam184b, Gm1818, Siglecl2, Abcc4, Rtl9, Adamts17, Ccdc59, Rtl4, Gm29609, Farp1, Chst5, Il17f, Hace1, Gm6793, Klhl23, Atg4c, Ptgr3, Prss35, Rtp3,
A930011G23Rik, A930033H14Rik, Jrk, Ankrd23, Tex9, Agrp, Zfp867, Gm26920, Bmal1, Bicc1, Gm13302, Asb14, Mef2c, Gm43540, Zfp36l2, Gm14584, Rhbdf2, Gpr6, Tlr9, Trpc2, Igsf11, Gm11879, Psme2b, Kcns2, Ptpro,
Ikzf1, Dynlt1-ps1, Gja8, Fzd6, Zhx2, Ccdc142, Tnfsf10, TCTE3, Uri1, Lrfn5, Ccsap, Fam184a, Oip5, Gsdma2, Ptger3, Fbxl9, Nkx3-1, Sertad4b, Rflnb, Gask1b, Chst15, Mmp21, Tbx20, Rnf182, Nhlrc3,
RP23-414I24.11, Gm5493, Csn3, Nemp2, Spaar, Fam24b, Hbq1a, Gm18537, Pole2, Tbx3, Ccdc7b, Gm21769, Gm17081, Zfp626, AW554918, Gm5859, Ipp, Zdhhc22, Mtmr7, Tor4a, Optn, Oxtr, Pcdhb12, Fbxo47, Nectin1,
Trappc8, Sync, Gbp10, Snx14, Tmem161b, Fstl1, Npepps, Bcar3, Dhfr, Foxq1, Zfc3h1, Tafa2, Zfp804b, Xcr1, Serinc4, Ndc1, Armcx5, Naip5, Ntf5, B230217C12Rik, Mtnap1, Gm8369, Pcdhb13, Cspp1, Ccdc17,
Gm13325, Plcz1, Gm5113, Xlr4c, Ehhadh, Atp13a5, Ift70b, Nudt15, Amd2, Medag, Smad3, Plekhg5, Aqp9, Apcdd1, Slc24a5, Cd200l1, Senp6, Ap5b1, Antxr1, Rbm25, Kif18b, Gm28042, Dmgdh, Kdr, Sox18
